# Cdk7 Thz1 Alters Ends GSE102243 5

Organism: Homo sapiens
Source: Enrichr library RNAseq Automatic GEO Signatures Human
Set type: genes differentially expressed between conditions of a GEO RNA-seq study

Up-regulated or higher (250):
AARS1, ACAP2, ACSM3, ADD3, AHNAK2, AK1, ALDH1L2, ALDOC, ANKRD11, AOC3, AOX2P, ASNS, ATF4, ATF5, AVIL, B4GALNT2, BBS10, BCDIN3D, BPTF, BRWD3, BTAF1, C15orf40, C1QTNF6, C21orf140, CAPRIN2,
CARS1, CCNB1IP1, CCPG1, CDK3, CEACAM19, CEBPG, CEP164, CFAP410, CH17-431G21.1, CHD2, CHURC1, CLIC4, CLK1, CLK3, CLK4, COL9A2, CREBBP, CREBRF, CRTC1, CSTA, CTNND1, DCLRE1C, DDIT3, DDIT4, DNAJB13,
DNASE2, EEF1A1P5, EEF1G, ELK4, ENDOV, ENO2, EPB41L4A, EPC1, ERCC1, ERV3-1, FAM107B, FKTN, FMNL3, FTH1, GOT1, GPATCH2L, GPT2, GSDMB, GSTM2, GTF2IRD2B, HEMK1, HIPK2, HLA-A, HLA-B, HR,
HSD17B14, ICOSLG, IDS, IL11RA, IQCN, JDP2, KIF21B, KIR3DL2, KLF9, KLHDC4, KLHL9, KRCC1, LAIR1, LBHD1, LOX, LRIF1, LRP1, M1AP, MARS1, MASP2, MFAP4, MR1, MUC20, MXD4, NABP1,
NCOA7, NCOR1, NF1, NOP53, NPC2, NRN1, NUFIP2, NUTM2B, NUTM2D, OBSCN, OGT, OSCAR, OTOF, P2RX7, P4HA1, PFKFB4, PHGDH, PLXNA3, PMAIP1, PNRC1, PPARA, PPP1R15A, PPP1R15B, PRKCA, PSAT1,
PSD3, PSEN1, PSPH, PTAR1, PTPRF, RACK1, RAD51D, RNF41, RNPC3, RP11-120B7.1, RP11-159D12.5, RP11-2C24.9, RP11-382A20.3, RP11-574K11.31, RP11-641D5.1, RPL10, RPL11, RPL12, RPL13A, RPL17, RPL18, RPL23, RPL26, RPL30, RPL31,
RPL32, RPL32P3, RPL34, RPL35, RPL36, RPL37, RPL38, RPL9P8, RPLP0, RPLP2, RPS10, RPS11, RPS15A, RPS17, RPS18, RPS20, RPS23, RPS24, RPS25, RPS27, RPS29, RPS3, RPS3A, RPS4X, RPS6,
RPS8, RRN3P1, RYR2, S100A1, SERPINE2, SESN2, SESN3, SH3BP5, SH3PXD2A, SKIL, SLC1A4, SLC38A1, SLC3A2, SLC4A8, SLC7A1, SLC7A11, SLC7A5, SMIM24, SNHG32, SOS2, SPOCK2, SPRED3, ST3GAL1, ST6GALNAC6, STAG3L1,
STC2, TBCEL, TCEA3, TET3, TM6SF1, TMC6, TMIE, TNFRSF10D, TNXB, TOMM7, TPM2, TPSB2, TRIB3, TRIM56, TRIM73, TRPC1, TSPYL2, TTC17, TUBE1, UFM1, UTP25, VAV1, VEGFA, VLDLR, WARS1,
WNK4, ZBTB6, ZC3H6, ZFAND3, ZFC3H1, ZFP41, ZKSCAN8, ZMAT1, ZNF117, ZNF26, ZNF271P, ZNF273, ZNF337, ZNF385C, ZNF397, ZNF429, ZNF548, ZNF621, ZNF623, ZNF655, ZNF701, ZNF84, ZNF862, ZNF91, ZSCAN30

Down-regulated or lower (250):
ABCD3, ABHD4, AC005077.14, ACAT1, ACO2, ACOT7, ADAM10, ADK, AEN, AMD1, ANGPT1, ANLN, ANP32A, ANP32E, ANXA6, AP1B1, ARF3, ARHGAP11A, ARHGEF3, ARL6IP5, ASH2L, ATAD2, ATP8B4, AURKA, BCLAF1,
BUB1, BUB1B, C8orf44-SGK3, CA2, CAT, CBX2, CCNA2, CCNB1, CCNB2, CCNE1, CCNE2, CCNF, CD34, CDC20, CDC25A, CDC45, CDC6, CDCA2, CDCA7, CDCA8, CDK1, CDKN2C, CDKN3, CDT1, CENPF,
CH507-396I9.7, CHAMP1, CHCHD2, CHD1L, CHORDC1, CLEC11A, CLSPN, COCH, COX5A, CPNE2, CSE1L, CST3, CTHRC1, CTPS1, CTSA, CTSD, DCLRE1B, DDX24, DEPTOR, DLGAP3, DLGAP5, DLX1, DOCK2, DOK1, E2F2,
E2F7, E2F8, EAF2, ECD, ECT2, EIF5A, ELANE, EXO1, FADS2, FAM111A, FAR2, FBN2, FBXO5, FEN1, FH, FKBP1A, FKBP5, FSCN1, FURIN, G3BP2, GALNT2, GLRX5, GMNN, GNAI1, GNPTAB,
GOLGA6L17P, GPS1, GSN, GSS, GTSE1, H2AX, HGF, HJURP, HK2, HMGB1, HMGB2, HMGN2, HNRNPA2B1, HNRNPDL, HNRNPF, HNRNPL, HPDL, HSF2, HSP90AB1, HSPA4L, HSPA8, HSPB1, IDE, IDH2, IFITM3,
IGFBP4, IKZF1, IKZF2, IVNS1ABP, KIAA1586, KIF20A, KIF23, KIFC1, KLF11, KPNA2, LAMP1, LAPTM4B, LCP1, LDHA, LMNB1, LOXL3, LY6E, MACROH2A1, MCM10, MCM2, MCM3, MCM4, MCM5, MCM7, MEF2C,
MKI67, MLC1, MRPL12, MRPL17, MSH6, MT2A, MTCH2, MTND1P23, MYBL2, MYOF, NAXE, NCAPG, NCAPH, NIPSNAP2, NNT, NPR3, NRGN, NRROS, NUCLEOLIN, NUDT8, NUP210, NUP62, ODC1, ORC1, OXCT1,
PAICS, PCNA, PGAM1, PGM1, PLK1, PODXL2, POP7, PPM1G, PPP1CA, PRDX1, PRTN3, PSME3, PSME4, PTK2B, PTPRG, PTTG1, RAB7B, RANGAP1, RCBTB1, RIOX1, RNASE2, RNPEP, RP11-80H5.5, RPN2, RPTOR,
RREB1, RRM2, RSU1, RTL8B, SACK1D, SAE1, SAMSN1, SDHA, SEMA4A, SERPINA1, SERPINB1, SIVA1, SLC20A1, SLC25A10, SLC25A5, SLC2A1, SMC4, SMYD3, SRM, SRSF7, STK39, STT3B, SYPL1, TAGLN2, TALDO1,
TEC, TFRC, TIMELESS, TK1, TM7SF3, TMEM109, TOP2A, TPX2, TSLIG3A, TSPAN13, TUBB, TUBG1, TYMS, UBA6, UBE2C, UCHL5, VANGL1, VCL, VCP, VDAC3, WEE1, XXYLT1, YWHAH, ZNF367, ZWINT

Study: GSE102243
